Organism: Homo sapiens
Source: Harmonizome dataset LINCS L1000 CMAP Chemical Perturbation Consensus Signatures
Set type: small molecule perturbation
Association: gene-small molecule associations by differential expression of gene following small molecule perturbation
Measurement: gene expression by L1000 assay

Increased expression (367):
GAMT MADCAM1 GDF2 GATD3 NKX2-8 FGF17 MYL9 FNDC4 KCNQ1DN ABCG4 RRAS ASMT SLC18A3 NDUFS7 TUSC2 PTCRA GPR32 UCP3 S100A5 DENND2B PTGES2 CAMK1 GPR135 FGF21 SLC7A10
ITPK1 REEP2 SSNA1 KANK3 CRNN AURKAIP1 CENPO RNF126P1 CCT7 ANKRD2 APC2 B3GNT4 AGAP2 ERCC2 PCYT2 HIF3A LHX5 CUEDC2 KCNC2 TAGLN CCDC106 NMRK2 RUVBL2 PRDM16 ACOT8
LMX1B COMMD9 MYBPC3 WNT8B B4GALT7 RITA1 UROS NPHS1 EEF1AKMT2 MBD3 CTRC GP1BB PRMT7 NDUFB7 HS1BP3 LDHC TM7SF2 MYCL ENTPD2 GPX3 GPR37L1 POFUT1 MOSPD3 CAMKMT IKZF4
ADCY8 BOK CES1P1 FBXO40 TAF10 PPM1G DIABLO SSTR5 VASH1 GCAT HTR6 CCDC92 GNG7 SEMA6C PSD NPAS1 HOXA6 MYL7 HOXC8 CYP2W1 OGFOD2 KCNIP2 DBP MAPK3 NUDT4
NCAPH2 SLC25A11 SOBP OSGIN1 CD1C FIBP PSMC3IP HGH1 IMPDH2 CELA2A HCFC1R1 PEX10 MRPL12 UBE2NL RFX2 JMJD4 TCF15 CLCN1 SLC12A4 UBXN1 VEGFB WFDC8 MGAT1 NPY GMDS
GEMIN7 MYF6 ILK SCNN1D DKKL1 TGM3 UBE2D4 FASTKD4 GPD1L TP53TG5 MYL3 SDHAF1 AOC4P ECSIT WSCD1 MYH2 MECR ALPK3 ADRA2B HOXA3 SNX17 CCDC28B THAP3 NIPSNAP1 VCX2
YIF1A SLC25A23 PTCD1 HOXB13 RRP9 BABAM2 PKIG PYY2 TUBA4B P3H3 PIERCE1 RNASEH2A PLEKHF1 GNL1 SLC66A1 NDUFA3 MRPL23 ETFB UBTD1 C22orf31 IGF2-AS ACTL6B HRAS KCNQ4 INS
ZFHX2 NEU2 NFKBIA ASIP ABHD8 NDUFB8 ATP5MC1 POLL RIC8A CALY PIP4K2B ROM1 CLASP2 SLC22A17 SNTG2 NXN PIGQ PPP2R1A TERT UQCRC1 UGCG PTPRS FGF6 TCAP TAX1BP3
NFKBIL1 DHX57 NUDT1 BTN2A3P TXN2 POU3F4 COX15 NDUFS8 CTRB2 PITX3 RWDD2B ADAMTS13 ATOX1 GET3 BBLN BRMS1 TALDO1 SNRNP25 CCDC85B A4GALT ADGRF1 IFI30 CD79B OR3A2 RENBP
ZBTB7B MARCHF2 R3HCC1 GADD45GIP1 MXRA7 AP2S1 H2BC15 C3orf18 NECAB3 TRIM17 LCN1 PCGF2 KIF1C PAMR1 SNAPC2 TMEM160 BSCL2 HRH2 MTCH1 PPP2R2D RPP30 KRT3 PSMB10 KLK3 UBE2M
ZNF358 H1-3 POP4 LMAN2L CDKN2B NNAT ABHD14A C12orf43 HAAO MYOZ1 KCNQ3 ASB6 COMMD4 TBX10 GBX2 TNP1 CNN1 MYH7B GJA8 ARHGEF4 PHYHIP TARBP2 DCAKD TEAD1 CCKBR
FAM110D RNF141 SIX5 CD151 COX7A2L GIPC1 MPI LIPE CHRNA2 PLEKHA4 TNIP1 FARSA PCDHB12 MVD EVX1 ENDOG BIN1 CLIC3 RPS28 FBXL8 COPS6 TSPYL4 MYH6 POLD1 PLPPR3
MAP1LC3C PRKCZ SELENOW ABAT ZFR2 FN3K PAAF1 DES BRSK2 PAOX IL36A ALDH3A2 ZFTRAF1 TUBB3 HNF4A RBM17 FES RIN1 FKBPL BST2 VRK3 CDX4 PRSS50 LSM4 RNF8
BARX2 EIF2B4 SH3BP1 CTIF NHP2 DOLPP1 CORT ARPC4 PCSK1N LILRA4 CREB3 SETD3 MAP4 NOP14-AS1 BORCS8 DLG4 ALG12 ISG15 OTUD7B SH3GL1 TAOK2 PCDHB11 TSPAN12 PSMD13 TSSC4
PEX16 GRIK5 TIMM50 S1PR2 PLCH2 AKAP4 SERPINB6 MTG1 CACNA1S SERGEF KCNK10 ATAD3A CCL17 INO80B MAPK4 PARG IFT54

Decreased expression (241):
CLASRP, ZNF227, NEAT1, CYP1A2, DDX5, ZNF701, DAPP1, LPAR2, CLEC4E, DENND4A, IFNA5, GTF2H2B, RGS17, ZNF695, PTGS2, CABIN1, KCNA1, TAAR2, HGF, STARD5, ZNF354A, LRP12, CHTOP, PROZ, N4BP2L1,
ALPK1, PTK2B, RBM5, OR1E1, PILRB, ITGA9, MMP19, SPRY1, ZNF654, BSDC1, TRIM10, ZNF611, CSAD, MAU2, REST, DIP2A, PPBPP2, SNX29P2, TMOD2, SEMA6D, ZNF721, LRRC37A3, N4BP2L2, SLC36A1, BAIAP2L2,
IFNA16, GRIN2A, NTNG1, ANO1, OGT, NCOR1, NT5E, PON3, CPT1A, GABPB1, TAS2R8, ZNF573, IL13RA2, LAMA3, SF3A1, POLR2J4, ST3GAL1, XRCC2, FAM20B, IFNA21, OR2C1, BTBD18, PATJ, ZNF160, PCGF3,
GLS2, RBM41, AKAP17A, SLC35E2B, PRR11, SLCO1A2, SKAP1, RFNG, CYLC2, SLCO1B3, DDX3X, GABRA4, FBXW12, BRD4, PLEKHS1, ATRX, ABCG1, ZC3H11A, ANKRA2, HAUS2, ADORA2B, GNA14, CYP4B1, PRPF3, IKZF3,
CCDC102B, SLC30A1, CDK2, EMSY, HSD17B2, KRTAP2-4, ATXN1, MAPK8IP3, ZNF23, ZNF778, CETN3, IFNA4, AFF4, WASHC5, RPS6KA6, TM4SF4, GCKR, ZNF281, HNRNPH1, CCNT2, TAS2R1, MED12, KDM7A, TMEM131, ZNF665,
ADAMTS6, EFS, KLHL3, PIK3R5, ANKRD12, SF3B1, RBM26, KCNJ10, ZXDC, CD34, NOAZFP, NUMB, GOLGA6A, UNC93A, PODNL1, DMP1, CDK5RAP3, SRRM2, MBTD1, STXBP5L, FGF4, UBQLN4, SEC63, ITIH4, IKZF2,
GS1-600G8.3, POLR1HASP, LECT2, KIF24, NRXN3, POU2F3, ITGA10, TVP23B, IFNA10, MED23, CACNB2, SERINC5, CLK4, DUSP4, NLRP1, ITPR1, SCN11A, BCHE, CYP4F3, TFCP2L1, SLC16A10, POLR1B, BTN2A1, DNMT1, CALB1,
HIVEP1, ARHGAP25, PHF8, EGR2, RANBP9, KDM6B, FBXW7, SMIM14, CSGALNACT2, PPEF2, SETD1B, PLAGL1, IFNA7, IFNA14, DENND4C, IRF2, YTHDF2, UBE2G1, KDM6A, AP1G1, VEZT, INPP5B, PMAIP1, ADD2, CDON,
CCDC177, ADAMTS20, CHST1, HSPA9, CLPX, CETP, PTPRZ1, SRSF4, EFCAB14, OR12D3, TMEM120B, LHCGR, KRTAP9-9, ZNF273, GPATCH2L, ARID5B, ABL2, ALAS1, RCVRN, EIF6, ARSJ, FMR1, SS18, KTN1, SMC3,
FMOD, BCL6, KCNV1, TGOLN2, NSUN7, COL11A2, LRIG2, BRD2, TAS2R3, TAT, APOF, NR4A2, CA1, SEC24D, MTO1, SNX19

Gene set: BRD-K16207499
